Gene set: CPC007 A549 24H-ncgc00183371-01-10.0
Species: Homo sapiens
Database: Enrichr library LINCS L1000 Chem Pert
Set type: genes differentially expressed after treatment with a drug or compound
Resource: https://clue.io/

Up-regulated or higher (149):
- CYP3A43 (cytochrome P450 family 3 subfamily A member 43)
- PLCE1 (phospholipase C epsilon 1)
- GTF2F1 (general transcription factor IIF subunit 1)
- CPD (carboxypeptidase D)
- ACTL7A (actin like 7A)
- CDHR1 (cadherin related family member 1)
- NR1H2 (nuclear receptor subfamily 1 group H member 2)
- ADSS2 (adenylosuccinate synthase 2)
- CDH3 (cadherin 3)
- ERLIN1 (ER lipid raft associated 1)
- OR1D2 (olfactory receptor family 1 subfamily D member 2)
- ADCY2 (adenylate cyclase 2)
- CEP83 (centrosomal protein 83)
- PPP1R14B (protein phosphatase 1 regulatory inhibitor subunit 14B)
- CUL9 (cullin 9)
- APIP (APAF1 interacting protein)
- N4BP2L2-IT2 (N4BPL2 intronic transcript 2)
- INF2 (inverted formin 2)
- HEMK1 (HemK methyltransferase 1, mitochondrial release factors N(5)-glutamine)
- C2orf72 (chromosome 2 open reading frame 72)
- AKAP13 (A-kinase anchoring protein 13)
- PPP1CC (protein phosphatase 1 catalytic subunit gamma)
- CD36 (CD36 molecule (CD36 blood group))
- ALDH4A1 (aldehyde dehydrogenase 4 family member A1)
- SERPINB3 (serpin family B member 3)
- TLCD3A (TLC domain containing 3A)
- PPARG (peroxisome proliferator activated receptor gamma)
- DPYSL4 (dihydropyrimidinase like 4)
- APEX1 (apurinic/apyrimidinic endodeoxyribonuclease 1)
- SH3BP5 (SH3 domain binding protein 5)
- DTX2 (deltex E3 ubiquitin ligase 2)
- LGR5 (leucine rich repeat containing G protein-coupled receptor 5)
- CMAS (cytidine monophosphate N-acetylneuraminic acid synthetase)
- DDB2 (damage specific DNA binding protein 2)
- CRTC3 (CREB regulated transcription coactivator 3)
- ATRX (ATRX chromatin remodeler)
- HUS1 (HUS1 checkpoint clamp component)
- STXBP1 (syntaxin binding protein 1)
- SLC2A6 (solute carrier family 2 member 6)
- CTTN (cortactin)
- ADH5 (alcohol dehydrogenase 5 (class III), chi polypeptide)
- ALX3 (ALX homeobox 3)
- AGRN (agrin)
- KCNJ12 (potassium inwardly rectifying channel subfamily J member 12)
- ARSD (arylsulfatase D)
- GHR (growth hormone receptor)
- PTPRO (protein tyrosine phosphatase receptor type O)
- FERMT2 (FERM domain containing kindlin 2)
- CYP2E1 (cytochrome P450 family 2 subfamily E member 1)
- OGFRL1 (opioid growth factor receptor like 1)
- MGRN1 (mahogunin ring finger 1)
- LILRA5 (leukocyte immunoglobulin like receptor A5)
- PAX4 (paired box 4)
- FFAR2 (free fatty acid receptor 2)
- CYP2W1 (cytochrome P450 family 2 subfamily W member 1)
- AP1S1 (adaptor related protein complex 1 subunit sigma 1)
- CDC5L (cell division cycle 5 like)
- FAM135A (family with sequence similarity 135 member A)
- CEP76 (centrosomal protein 76)
- FRYL (FRY like transcription coactivator)
- ABCA4 (ATP binding cassette subfamily A member 4)
- CRY2 (cryptochrome circadian regulator 2)
- USP19 (ubiquitin specific peptidase 19)
- CNKSR1 (connector enhancer of kinase suppressor of Ras 1)
- JMJD7 (jumonji domain containing 7)
- NR3C1 (nuclear receptor subfamily 3 group C member 1)
- PXN (paxillin)
- ENC1 (ectodermal-neural cortex 1)
- JUN (Jun proto-oncogene, AP-1 transcription factor subunit)
- SHB (SH2 domain containing adaptor protein B)
- CREB1 (cAMP responsive element binding protein 1)
- ALDH3A2 (aldehyde dehydrogenase 3 family member A2)
- SQLE (squalene epoxidase)
- DCAF11 (DDB1 and CUL4 associated factor 11)
- BIRC2 (baculoviral IAP repeat containing 2)
- ADAMTS8 (ADAM metallopeptidase with thrombospondin type 1 motif 8)
- CDKN2D (cyclin dependent kinase inhibitor 2D)
- AKR1B1 (aldo-keto reductase family 1 member B)
- ARL4A (ARF like GTPase 4A)
- CBLL1 (Cbl proto-oncogene like 1)
- SNCA (synuclein alpha)
- APOE (apolipoprotein E)
- RAP1GAP (RAP1 GTPase activating protein)
- CDC25B (cell division cycle 25B)
- ACSF2 (acyl-CoA synthetase family member 2)
- GADD45B (growth arrest and DNA damage inducible beta)
- HUNK (hormonally up-regulated Neu-associated kinase)
- ITSN1 (intersectin 1)
- CIZ1 (CDKN1A interacting zinc finger protein 1)
- TM9SF1 (transmembrane 9 superfamily member 1)
- EDDM3B (epididymal protein 3B)
- ASMT (acetylserotonin O-methyltransferase)
- CRBN (cereblon)
- CDH8 (cadherin 8)
- PLP1 (proteolipid protein 1)
- CHMP7 (charged multivesicular body protein 7)
- TRIM13 (tripartite motif containing 13)
- MISP (mitotic spindle positioning)
- AP2S1 (adaptor related protein complex 2 subunit sigma 1)
- IFNW1 (interferon omega 1)
- NOSIP (nitric oxide synthase interacting protein)
- CTSS (cathepsin S)
- DYNC2LI1 (dynein cytoplasmic 2 light intermediate chain 1)
- STIMATE (STIM activating enhancer)
- CST6 (cystatin E/M)
- ELAVL2 (ELAV like RNA binding protein 2)
- SPPL2B (signal peptide peptidase like 2B)
- DPT (dermatopontin)
- TLE6 (TLE family member 6, subcortical maternal complex member)
- CROCC (ciliary rootlet coiled-coil, rootletin)
- SLC5A6 (solute carrier family 5 member 6)
- IDUA (alpha-L-iduronidase)
- GNL3L (G protein nucleolar 3 like)
- TIMCC (TIM double twin CX3C motif chaperone)
- ZNF512B (zinc finger protein 512B)
- CENPS (centromere protein S)
- ABCF2 (ATP binding cassette subfamily F member 2)
- NKAPD1 (NKAP domain containing 1)
- PPP1CB (protein phosphatase 1 catalytic subunit beta)
- DRD2 (dopamine receptor D2)
- DGCR6L (DiGeorge syndrome critical region gene 6 like)
- APC2 (APC regulator of Wnt signaling pathway 2)
- MRPL15 (mitochondrial ribosomal protein L15)
- RNASEH2A (ribonuclease H2 subunit A)
- PPP2R5D (protein phosphatase 2 regulatory subunit B'delta)
- GTF2H3 (general transcription factor IIH subunit 3)
- DBH (dopamine beta-hydroxylase)
- MUSK (muscle associated receptor tyrosine kinase)
- RRP8 (ribosomal RNA processing 8)
- GPR22 (G protein-coupled receptor 22)
- INVS (inversin)
- TP53 (tumor protein p53)
- EPS15 (epidermal growth factor receptor pathway substrate 15)
- SLC27A3 (solute carrier family 27 member 3)
- LHFPL6 (LHFPL tetraspan subfamily member 6)
- B3GALT4 (beta-1,3-galactosyltransferase 4)
- FAM163A (family with sequence similarity 163 member A)
- ATP2B3 (ATPase plasma membrane Ca2+ transporting 3)
- CD84 (CD84 molecule)
- PLS3 (plastin 3)
- KCNN4 (potassium calcium-activated channel subfamily N member 4)
- GRN (granulin precursor)
- HTR3A (5-hydroxytryptamine receptor 3A)
- EIF3M (eukaryotic translation initiation factor 3 subunit M)
- BTF3P11 (basic transcription factor 3 pseudogene 11)
- LMO4 (LIM domain only 4)
- CCL25 (C-C motif chemokine ligand 25)
- C2CD5 (C2 calcium dependent domain containing 5)
- TCERG1 (transcription elongation regulator 1)

Down-regulated or lower (90):
- ACO2 (aconitase 2)
- ACTB (actin beta)
- ADAMTS7 (ADAM metallopeptidase with thrombospondin type 1 motif 7)
- AJAP1 (adherens junctions associated protein 1)
- ALDH7A1 (aldehyde dehydrogenase 7 family member A1)
- ANGPT2 (angiopoietin 2)
- ANKRD36BP2 (ankyrin repeat domain 36B pseudogene 2)
- AP4S1 (adaptor related protein complex 4 subunit sigma 1)
- APAF1 (apoptotic peptidase activating factor 1)
- APRT (adenine phosphoribosyltransferase)
- AQP1 (aquaporin 1 (Colton blood group))
- ARHGAP28 (Rho GTPase activating protein 28)
- ARID3B (AT-rich interaction domain 3B)
- ARL1 (ARF like GTPase 1)
- ARMC8 (armadillo repeat containing 8)
- ASB1 (ankyrin repeat and SOCS box containing 1)
- ATF4 (activating transcription factor 4)
- ATP5MJ (ATP synthase membrane subunit j)
- ATP9A (ATPase phospholipid transporting 9A)
- AURKA (aurora kinase A)
- BABAM2 (BRISC and BRCA1 A complex member 2)
- BAD (BCL2 associated agonist of cell death)
- BTN3A1 (butyrophilin subfamily 3 member A1)
- CA12 (carbonic anhydrase 12)
- CALU (calumenin)
- CCHCR1 (coiled-coil alpha-helical rod protein 1)
- CCND2 (cyclin D2)
- CCND3 (cyclin D3)
- CCNF (cyclin F)
- CD47 (CD47 molecule)
- CD84 (CD84 molecule)
- CD86 (CD86 molecule)
- CDK10 (cyclin dependent kinase 10)
- CDKL5 (cyclin dependent kinase like 5)
- CEACAM3 (CEA cell adhesion molecule 3)
- CENPA (centromere protein A)
- CEP57 (centrosomal protein 57)
- CHKA (choline kinase alpha)
- CLTA (clathrin light chain A)
- CLTB (clathrin light chain B)
- CNIH1 (cornichon family member 1)
- CNTLN (centlein)
- COL11A2 (collagen type XI alpha 2 chain)
- CR2 (complement C3d receptor 2)
- CYP1A1 (cytochrome P450 family 1 subfamily A member 1)
- CYP2D6 (cytochrome P450 family 2 subfamily D member 6 (gene/pseudogene))
- DAXX (death domain associated protein)
- DECR2 (2,4-dienoyl-CoA reductase 2)
- DEGS1 (delta 4-desaturase, sphingolipid 1)
- DRP2 (dystrophin related protein 2)
- DTNB (dystrobrevin beta)
- EGFR (epidermal growth factor receptor)
- EIF4G1 (eukaryotic translation initiation factor 4 gamma 1)
- ELMO1 (engulfment and cell motility 1)
- FAM215A (family with sequence similarity 215 member A)
- FERMT2 (FERM domain containing kindlin 2)
- FUBP1 (far upstream element binding protein 1)
- GFI1B (growth factor independent 1B transcriptional repressor)
- GFRA2 (GDNF family receptor alpha 2)
- GINS2 (GINS complex subunit 2)
- GNA15 (G protein subunit alpha 15)
- GPATCH3 (G-patch domain containing 3)
- GPR25 (G protein-coupled receptor 25)
- GPX7 (glutathione peroxidase 7)
- GRK3 (G protein-coupled receptor kinase 3)
- GTF2A1 (general transcription factor IIA subunit 1)
- GTPBP4 (GTP binding protein 4)
- H2AZ2 (H2A.Z variant histone 2)
- HNF4A (hepatocyte nuclear factor 4 alpha)
- HROB (homologous recombination factor with OB-fold)
- JMJD6 (jumonji domain containing 6, arginine demethylase and lysine hydroxylase)
- LAMA3 (laminin subunit alpha 3)
- LSM14A (LSM14A mRNA processing body assembly factor)
- MYL9 (myosin light chain 9)
- NFIB (nuclear factor I B)
- OR10J1 (olfactory receptor family 10 subfamily J member 1)
- OXCT1 (3-oxoacid CoA-transferase 1)
- PRKAR1A (protein kinase cAMP-dependent type I regulatory subunit alpha)
- PSME2 (proteasome activator subunit 2)
- PTPRCAP (protein tyrosine phosphatase receptor type C associated protein)
- PVR (PVR cell adhesion molecule)
- RPN1 (ribophorin I)
- STAT5B (signal transducer and activator of transcription 5B)
- TFDP1 (transcription factor Dp-1)
- UBE2L6 (ubiquitin conjugating enzyme E2 L6)
- ZC2HC1C (zinc finger C2HC-type containing 1C)
- ZDHHC6 (zDHHC palmitoyltransferase 6)
- ZNF79 (zinc finger protein 79)
- ZNF821 (zinc finger protein 821)
- ZNHIT6 (zinc finger HIT-type containing 6)
